Gene list: LJP006 BT20 24H-sirolimus-0.37
Species: Homo sapiens
Database: Enrichr library LINCS L1000 Chem Pert
Set type: genes differentially expressed after treatment with a drug or compound
Resource: https://clue.io/

Up-regulated or higher (65):
ABHD4, ALCAM, BTG1, CLDN3, CLU, COL11A1, CRIP1, CX3CR1, CXCL12, CYTL1, DSE, EFEMP1, ENPP1, ENPP2, EVI2A, FN1, FST, GABRP, GADD45B, GARRE1, GRB7, GULP1, HMOX1, HSPA1A, INPP4B,
KDM5A, KIF20A, KLHDC2, KRT23, LAMP2, LGALS3, LXN, LY75, MAOB, MYBPC1, NBR1, NQO1, NUSAP1, PAPSS2, PIP, PLAC8, PLXNB2, PMM2, PSMB8, PSMB9, PYCARD, RAB31, RBM47, RNASE4, RPS27L,
RTN2, SAT1, SCGB1D2, SCGB2A1, SCNN1A, SELENOP, SFRP4, SH3BGRL, SH3YL1, SLC16A6, SMAD3, TGIF1, TOB1, TPD52L1, VTCN1

Down-regulated or lower (81):
SERPINB5, CTPS1, SCD, TMEM45A, KRT16, GPI, IGL, RAI14, POU2AF1, TSC22D1, MPZL2, MALL, MMP12, ARPC5L, NPTX2, GADD45A, ADGRF5, ENO1, IGLV2-23, IGHM, MRPL12, PDZD2, EIF5A, DNM1L, IGHD,
MAGEA12, PNP, PGK1, HP, GFOD1, SFN, IFRD2, IL13RA2, FAH, IGFBP5, MICAL2, GALNT14, FABP5, SFTPA2, KRT6A, CYP27B1, TCIM, PUS7, IGLJ3, MCM6, CCDC86, ID1, MAGEA6, HSPD1, ABCF2,
SPRR1B, CDCP1, BNIP3, TGFA, MMD, S100A8, SFTPB, TMX2, MYH10, LDHB, PLTP, MAGEA3, NPY1R, CCT2, PECAM1, CTSE, SLC2A1, CA12, BZW2, S100A7, FIS1, TFRC, NAA15, LPL, SEL1L3,
ARG2, MCM3, SPRR1A, SPP1, RETREG1, TLCD3A
